CPC013 VCAP 24H-np-004121-10.0
Homo sapiens, Enrichr library LINCS L1000 Chem Pert

Set type: genes differentially expressed after treatment with a drug or compound
Resource: https://clue.io/

Up-regulated or higher (34):
- ABCC2 (ATP binding cassette subfamily C member 2)
- ADAMTS8 (ADAM metallopeptidase with thrombospondin type 1 motif 8)
- AKR1C2 (aldo-keto reductase family 1 member C2)
- ALG8 (ALG8 alpha-1,3-glucosyltransferase)
- ANP32A (acidic nuclear phosphoprotein 32 family member A)
- ARID1A (AT-rich interaction domain 1A)
- ARID5B (AT-rich interaction domain 5B)
- ATRX (ATRX chromatin remodeler)
- BABAM2 (BRISC and BRCA1 A complex member 2)
- CAMK2B (calcium/calmodulin dependent protein kinase II beta)
- CCDC144A (coiled-coil domain containing 144A)
- CCR1 (C-C motif chemokine receptor 1)
- CLEC16A (C-type lectin domain containing 16A)
- CST8 (cystatin 8)
- CYP3A43 (cytochrome P450 family 3 subfamily A member 43)
- DCTN5 (dynactin subunit 5)
- DPYSL4 (dihydropyrimidinase like 4)
- DTNA (dystrobrevin alpha)
- EN2 (engrailed homeobox 2)
- ESRRB (estrogen related receptor beta)
- GPR161 (G protein-coupled receptor 161)
- GRM4 (glutamate metabotropic receptor 4)
- HPRT1 (hypoxanthine phosphoribosyltransferase 1)
- IGFBP1 (insulin like growth factor binding protein 1)
- MBNL1 (muscleblind like splicing regulator 1)
- ME2 (malic enzyme 2)
- MOG (myelin oligodendrocyte glycoprotein)
- NPY (neuropeptide Y)
- P2RY13 (purinergic receptor P2Y13)
- PLS1 (plastin 1)
- PROS1 (protein S)
- SHTN1 (shootin 1)
- SOS2 (SOS Ras/Rho guanine nucleotide exchange factor 2)
- TRAPPC6A (trafficking protein particle complex subunit 6A)

Down-regulated or lower (58):
- AOX1 (aldehyde oxidase 1)
- TPD52L2 (TPD52 like 2)
- AKT1 (AKT serine/threonine kinase 1)
- BTN3A1 (butyrophilin subfamily 3 member A1)
- PLEKHH3 (pleckstrin homology, MyTH4 and FERM domain containing H3)
- SMNDC1 (survival motor neuron domain containing 1)
- KIAA0319L (KIAA0319 like)
- ATP5MJ (ATP synthase membrane subunit j)
- NRIP3 (nuclear receptor interacting protein 3)
- ERC1 (ELKS/RAB6-interacting/CAST family member 1)
- SPTAN1 (spectrin alpha, non-erythrocytic 1)
- IL22RA1 (interleukin 22 receptor subunit alpha 1)
- CLK4 (CDC like kinase 4)
- COA1 (cytochrome c oxidase assembly factor 1)
- CRK (CRK proto-oncogene, adaptor protein)
- GPATCH3 (G-patch domain containing 3)
- ZSCAN12 (zinc finger and SCAN domain containing 12)
- ZSCAN16 (zinc finger and SCAN domain containing 16)
- PSME2 (proteasome activator subunit 2)
- CDKN2D (cyclin dependent kinase inhibitor 2D)
- ZZEF1 (zinc finger ZZ-type and EF-hand domain containing 1)
- DAXX (death domain associated protein)
- DTNB (dystrobrevin beta)
- ECPAS (Ecm29 proteasome adaptor and scaffold)
- CYLC1 (cylicin 1)
- TRAPPC13 (trafficking protein particle complex subunit 13)
- DENR (density regulated re-initiation and release factor)
- HGF (hepatocyte growth factor)
- BEX4 (brain expressed X-linked 4)
- GRK3 (G protein-coupled receptor kinase 3)
- ADCK2 (aarF domain containing kinase 2)
- JADE2 (jade family PHD finger 2)
- ACO2 (aconitase 2)
- RPL39L (ribosomal protein L39 like)
- ERBB2 (erb-b2 receptor tyrosine kinase 2)
- ZNHIT3 (zinc finger HIT-type containing 3)
- KIAA0509
- MYL9 (myosin light chain 9)
- CNOT4 (CCR4-NOT transcription complex subunit 4)
- DUSP3 (dual specificity phosphatase 3)
- NOX1 (NADPH oxidase 1)
- KIFBP (kinesin family binding protein)
- BRCA2 (BRCA2 DNA repair associated)
- CDC27 (cell division cycle 27)
- ZNHIT6 (zinc finger HIT-type containing 6)
- CES3 (carboxylesterase 3)
- CCNH (cyclin H)
- CETN3 (centrin 3)
- CHMP6 (charged multivesicular body protein 6)
- GPRASP3 (G protein-coupled receptor associated sorting protein family member 3)
- PDX1 (pancreatic and duodenal homeobox 1)
- C2CD2 (C2 calcium dependent domain containing 2)
- ZNF787 (zinc finger protein 787)
- CCKBR (cholecystokinin B receptor)
- SNCA (synuclein alpha)
- ADI1 (acireductone dioxygenase 1)
- FUBP1 (far upstream element binding protein 1)
- HESX1 (HESX homeobox 1)
